# F8

Organism: Homo sapiens
Source: Harmonizome dataset LINCS L1000 CMAP CRISPR Knockout Consensus Signatures
Set type: gene perturbation
Association: gene-gene associations by differential expression of gene A following perturbation of gene B
Measurement: gene expression by L1000 assay

coagulation factor VIII, procoagulant component. This gene encodes coagulation factor VIII, which participates in the intrinsic pathway of blood coagulation; factor VIII is a cofactor for factor IXa which, in the presence of Ca+2 and phospholipids, converts factor X to the activated form Xa. This gene produces two alternatively spliced transcripts. Transcript variant 1 encodes a large glycoprotein, isoform a, which circulates in plasma and associates with von Willebrand factor in a noncovalent complex. This protein undergoes multiple cleavage events. Transcript variant 2 encodes a putative small protein, isoform b, which consists primarily of the phospholipid binding domain of factor VIIIc. This binding domain is essential for coagulant activity. Defects in this gene results in hemophilia A, a common recessive X-linked coagulation disorder. [provided by RefSeq, Jul 2008] (NCBI Entrez Gene Database, 2157)

Increased expression (250):
CASP10 NFKBIE GNAS MEF2C MMP7 PDZK1IP1 CD200 CXCL14 TFPI DAPK1 SLC3A1 CRYBG1 TACSTD2 CPVL SIRT3 NRGN EPCAM H1-10 GSTM3 SPINK2 LGALS2 F2RL1 DNTT PRR7 TADA2A
RNASET2 HOXC6 YTHDF1 PAK1 THBS2 EEF1A2 PRKCB FBXW7 THY1 IMPA2 CDC42 BST2 PBLD MAFB KCNJ16 EFHD1 PLAAT3 CARHSP1 LAMP5 ADD3 ECM1 RRS1 ASRGL1 DMBT1 CRIP1
ESR1 ELF3 FABP7 DEFB1 S100A10 VNN1 DDR2 QPRT XIC PLN FLRT3 ATP5F1D CLDN10 ALDOB VCAN JPT1 GUCY1A1 PNMA2 TUBB2A LY6E FBP1 GALNT6 CFI BLNK IFITM2
SPINK1 SERPINA1 PDLIM2 FOLR1 PCSK1N NUDT4 EIF3F RCAN1 F2R LGALS13 ENPP1 ACTA2 FRMD4B BHLHE41 GRAMD1C VTCN1 TNNC1 AKAP7 TAF10 CCN2 FXYD2 CDH16 AP2A2 REG1A RRAS2
IFITM1 CD1D CDH1 NHERF1 TCTN1 SCN3A MGP DIAPH2 UAP1L1 RIPK4 XPO7 PLAAT4 BPHL SLC1A1 GRINA PTGIS HS2ST1 EEF1D LPIN1 COL10A1 ENO2 YWHAZ RAB25 OLFML3 GASK1B
GRB14 FLNB DACH1 SIGIRR DNMT3B GALNT11 LRRC17 GATD3 SLC67A1 CDV3 BLTP2 AKR7A3 AOC1 SRSF6 DIDO1 SDC1 CCK PCOLCE ANXA6 MZB1 AHCY UMOD VIM CXADR POU5F1B
SET TSPAN8 IL27RA SERPINA5 TM4SF1 EDEM1 COX5A MYH10 F13A1 S100A7 DPEP1 SELL PTGER2 DUOX2 MDFIC C4BPB RCN2 ENC1 PODXL NDN ERG ASH2L ITM2C ELK3 TMT1A
ERP29 CLDN3 TDG HEXB GAB1 JUND HERC5 ERAP2 METTL9 PTH1R SLC25A6 BABAM2 HTR2B MAP2K6 POU5F1P3 GLO1 ITGB1BP1 NEFM TTC39A SST TRAF4 KLF10 CAPN3 REG1B ACAT2
BBOX1 RIPOR2 ISG15 GID8 RAMP1 DPP4 CHST15 ATXN1 TUBB2B RIGI ANO10 ADH5 ANXA4 CRABP1 U2AF1 NID1 INAVA SLC35E3 LDB2 MAL MZT2A IL10RB LSM5 ANXA11 DCPS
MRPL23 MICB KCTD12 PDZK1 NFE2L2 ALB ESRP2 NAAA LDLRAD4 ATP5F1E RGS4 SLC16A5 LIN28A SMAGP GGCT IMPDH2 SPAG5 GREB1 RBBP8 CCT8 ITGB7 EIF4E2 AMDHD2 RAP1B TJP2

Decreased expression (249):
S100P, ADI1, TGFBI, IRS2, RELB, SLC26A2, CST7, AZGP1, PCNA, MAP7, ROBO1, FABP4, CXCL5, MT1M, BASP1, SIK1, MS4A3, CSTA, HSPA1A, ACSL1, GPX2, INHBB, CSF2RB, XCL1, AUTS2,
LTF, AKAP12, CNTN1, ALDH3A1, RHOBTB3, UAP1, TCN1, GALC, HBD, S100A9, TPSAB1, SPARCL1, MSMB, CXCL8, CYB5A, AKR1C2, HCRT, ABLIM1, PRTN3, C1QB, S100A2, GRB7, CAV2, KRT7, SLC1A3,
TRIM29, HSPA2, GRIA2, FOXD1, DSE, SPRY2, SRD5A1, CXCL10, CLC, RGCC, KLK11, TSC22D1, SLC12A2, PCDH17, ALOX5AP, GCLC, PRG2, ZNF395, SLC2A1, ELANE, PON3, ZNF331, PIP, TFF3, PHACTR2,
NIBAN1, MPO, SPOCK1, ANXA3, ITGB4, BCL2A1, CXCL13, PMP22, SLC35D1, DNAJA3, TFR2, C3, GCLM, HMGCS2, BTG1, SERPING1, BIK, THBD, KRT81, NEBL, NEFH, HDC, AKR1C1, STX4, CEACAM6,
CHI3L1, SERPINB3, INSM1, CREM, KLF5, PLP2, LOXL2, SLC39A14, CD9, SERPINB5, SERPINB7, EFNB2, C1QA, PLEK2, ELOVL5, CXCL9, LGR5, KCNK3, FIS1, MOCOS, MMP9, TP63, KANK1, CNPY3, STC2,
CD14, ADAM9, INPP4B, SMURF1, MT3, RAPSN, ME1, TOB1, APOC1, HBB, EPHB2, H2BC12, NRCAM, PBK, GAREM1, LYPD3, KRT17, HHEX, FTH1, XK, PLA2G4C, PSCA, ENPP4, FAM114A1, IL6,
AHNAK2, DAAM1, TENT4A, S100A12, KRT23, CA2, GABRE, DMPK, CD163, PFKFB3, KRT6A, DYNC1LI2, NKX3-1, GALNT7, MT1X, STAM, PLCB4, CHI3L2, NAB1, CYP4F3, TFRC, LITAF, C1S, ARG1, CXCL1,
PIK3CA, LCK, JUNB, SPRY1, SEMA3C, RGS1, FBN2, TNS3, RTN1, SUSD6, CCN3, CLU, COMT, ABCC4, WIPF1, ARNT2, FABP5, G3BP1, DCHS1, TENT5A, ACKR1, MMP10, SOX9, PDZD2, VSIG4,
GLA, RGS13, GREM1, AZU1, COL15A1, DHRS3, SLC38A1, GNA11, FZD10, IL7R, NAMPT, SOD2, REXO2, HPGDS, PTPRN2, KLF9, SLC16A1, SIX2, SPOCK2, CCNB1, RND3, CAV1, ACOT13, CCL4, CKS2,
PRAME, PRPS1, MRPS30, RRP15, ELP1, PLAUR, HACD3, TNFRSF25, AHSP, MBOAT2, KRT6B, SLC23A2, MYC, FPR1, SH2D2A, AMIGO2, ADGRL3, PHLPP1, CPA3, ACTN1, CST6, CPS1, FBXO11, CD46

Link: https://ncbi.nlm.nih.gov/gene/2157
